Organism: Homo sapiens
Source: Harmonizome dataset LINCS L1000 CMAP Signatures of Differentially Expressed Genes for Small Molecules
Set type: small molecule perturbation
Association: gene-small molecule associations by differential expression of gene following small molecule perturbation
Measurement: gene expression by L1000 assay

Increased expression (183):
1060P11.3, ABL1, ACKR3, ALKBH1, AMDHD2, AQP1, ARID4B, ARID5B, ARL4A, ARL4C, ATF3, BAMBI, BCL2, BEX1, BHLHE40, BHLHE41, BIK, BIRC3, BMP2, BRD2, BTG2, C2CD5, CCNL1, CCR7, CD24,
CD83, CDC25A, CDKN2AIP, CFLAR, CHD1, CLK4, CLU, CNOT4, COQ8A, CRY1, CXCL14, CYLD, CYP1A1, DDB2, DDIT3, DLX2, DNAJB2, DNAJC12, DUSP1, DUSP14, EFNB2, EGFR, EGR1, EGR2, EGR3,
ETNK1, ETS1, FOS, FOSB, FOSL1, FZD7, GADD45A, GADD45B, GAL, GATA2, GATA3, GATA6, GEM, GFPT2, GNPDA1, GPATCH8, GPRASP1, H2AC11, H2AC6, H2AC8, H2BC21, H2BC5, H2BC8, H3-3B, HES1,
HIVEP2, HMGN3, HMOX1, HSPA4L, ICAM1, IER2, IER3, IFIH1, IFRD1, ING3, IRF1, IRS2, ITPR1, JADE2, JMJD1C, JMJD6, JUNB, KHDC4, KHDRBS1, KLF10, KLF4, KLF5, LTF, MAFB, MAFF,
MAP3K14, MARCHF6, MCOLN1, MED13, MED13L, NFKB2, NFKBIA, NFKBIB, NOVA1, NR1D2, NR3C1, NR4A1, NR4A2, NR4A3, NRIP1, PARP6, PCF11, PDLIM5, PER1, PER2, PER3, PHIP, PIM1, PNISR, PPFIA1,
PPFIBP2, PPM1D, PPP1R15A, PRDM2, PRKCH, PRRC2C, PTGES, QKI, RAB2A, RAP1GAP, RASGRP1, RBKS, RCAN1, RELB, RGS1, RIOK3, ROBO1, RRAGC, RRAGD, RSRC2, RYBP, SELE, SELL, SERPINB2, SERPINB9,
SERTAD2, SFRP4, SIK3, SIRT1, SLC19A2, SLC25A13, SLC3A2, SPINK1, SRSF11, SRSF7, STX1A, TEX10, THUMPD2, TIPARP, TKTL1, TNFAIP2, TNFAIP3, TOMM34, TP53BP2, TPST1, TRBC1, TSC22D2, TUFT1, UAP1L1, UBE2H,
UGCG, UPF3B, YTHDC1, YTHDF1, ZBTB20, ZDHHC11, ZNF292, ZNF451

Decreased expression (139):
- PYCARD (PYD and CARD domain containing)
- SERPINH1 (serpin family H member 1)
- DERL1 (derlin 1)
- ENC1 (ectodermal-neural cortex 1)
- SLC7A11 (solute carrier family 7 member 11)
- CTSH (cathepsin H)
- IGFBP5 (insulin like growth factor binding protein 5)
- FN1 (fibronectin 1)
- MYL1 (myosin light chain 1)
- FADS1 (fatty acid desaturase 1)
- KCTD14 (potassium channel tetramerization domain containing 14)
- LAPTM4B (lysosomal protein transmembrane 4 beta)
- TMEM109 (transmembrane protein 109)
- KDELR2 (KDEL endoplasmic reticulum protein retention receptor 2)
- NETO2 (neuropilin and tolloid like 2)
- APMAP (adipocyte plasma membrane associated protein)
- CSTA (cystatin A)
- LYZ (lysozyme)
- EIF2S2 (eukaryotic translation initiation factor 2 subunit beta)
- PHGDH (phosphoglycerate dehydrogenase)
- C1GALT1C1 (C1GALT1 specific chaperone 1)
- CREG1 (cellular repressor of E1A stimulated genes 1)
- APOC1 (apolipoprotein C1)
- PDLIM3 (PDZ and LIM domain 3)
- PRDX4 (peroxiredoxin 4)
- CTSB (cathepsin B)
- TYMS (thymidylate synthetase)
- SLC16A3 (solute carrier family 16 member 3)
- SORL1 (sortilin related receptor 1)
- GASK1B (golgi associated kinase 1B)
- G6PD (glucose-6-phosphate dehydrogenase)
- ASPH (aspartate beta-hydroxylase)
- PKM (pyruvate kinase M1/2)
- PUDP (pseudouridine 5'-phosphatase)
- RRM2 (ribonucleotide reductase regulatory subunit M2)
- TTN (titin)
- HSP90B1 (heat shock protein 90 beta family member 1)
- TBC1D16 (TBC1 domain family member 16)
- P4HA1 (prolyl 4-hydroxylase subunit alpha 1)
- SDC2 (syndecan 2)
- B4GALT5 (beta-1,4-galactosyltransferase 5)
- EIF4EBP1 (eukaryotic translation initiation factor 4E binding protein 1)
- TMEM123 (transmembrane protein 123)
- GNPTAB (N-acetylglucosamine-1-phosphate transferase subunits alpha and beta)
- COL1A2 (collagen type I alpha 2 chain)
- SLC25A6 (solute carrier family 25 member 6)
- PRAF2 (PRA1 domain family member 2)
- PRSS23 (serine protease 23)
- LPAR6 (lysophosphatidic acid receptor 6)
- GLUL (glutamate-ammonia ligase)
- LIPA (lipase A, lysosomal acid type)
- RPN2 (ribophorin II)
- METTL9 (methyltransferase 9, His-X-His N1(pi)-histidine)
- TMEM230 (transmembrane protein 230)
- SEL1L3 (SEL1L family member 3)
- LITAF (lipopolysaccharide induced TNF factor)
- CCND1 (cyclin D1)
- MTHFD2 (methylenetetrahydrofolate dehydrogenase (NADP+ dependent) 2, methenyltetrahydrofolate cyclohydrolase)
- FASN (fatty acid synthase)
- ADAM10 (ADAM metallopeptidase domain 10)
- FKBP1A (FKBP prolyl isomerase 1A)
- RCBTB2 (RCC1 and BTB domain containing protein 2)
- PCLAF (PCNA clamp associated factor)
- XBP1 (X-box binding protein 1)
- FGG (fibrinogen gamma chain)
- DKK1 (dickkopf Wnt signaling pathway inhibitor 1)
- ITGA4 (integrin subunit alpha 4)
- IFITM2 (interferon induced transmembrane protein 2)
- PPIC (peptidylprolyl isomerase C)
- LIMCH1 (LIM and calponin homology domains 1)
- ME1 (malic enzyme 1)
- TKT (transketolase)
- MPST (mercaptopyruvate sulfurtransferase)
- DAG1 (dystroglycan 1)
- RNF130 (ring finger protein 130)
- LOXL1 (lysyl oxidase like 1)
- HOPX (HOP homeobox)
- UGP2 (UDP-glucose pyrophosphorylase 2)
- TMSB15A (thymosin beta 15A)
- MLLT11 (MLLT11 transcription factor 7 cofactor)
- NUP85 (nucleoporin 85)
- EHF (ETS homologous factor)
- IFITM3 (interferon induced transmembrane protein 3)
- BLVRA (biliverdin reductase A)
- COMT (catechol-O-methyltransferase)
- FAM114A1 (family with sequence similarity 114 member A1)
- CLNS1A (chloride nucleotide-sensitive channel 1A)
- HERPUD1 (homocysteine inducible ER protein with ubiquitin like domain 1)
- ADAM9 (ADAM metallopeptidase domain 9)
- P4HB (prolyl 4-hydroxylase subunit beta)
- IDH2 (isocitrate dehydrogenase (NADP(+)) 2)
- DDIT4 (DNA damage inducible transcript 4)
- VCAN (versican)
- CPM (carboxypeptidase M)
- TMED2 (transmembrane p24 trafficking protein 2)
- AIDA (axin interactor, dorsalization associated)
- SCD (stearoyl-CoA desaturase)
- TUBB (tubulin beta class I)
- PDIA6 (protein disulfide isomerase family A member 6)
- IMPA2 (inositol monophosphatase 2)
- CTSZ (cathepsin Z)
- HMGB3 (high mobility group box 3)
- APOE (apolipoprotein E)
- NMU (neuromedin U)
- TFRC (transferrin receptor)
- IGFBP7 (insulin like growth factor binding protein 7)
- PGK1 (phosphoglycerate kinase 1)
- MAGEA3 (MAGE family member A3)
- TXNDC15 (thioredoxin domain containing 15)
- ANXA4 (annexin A4)
- COL4A1 (collagen type IV alpha 1 chain)
- HSPA8 (heat shock protein family A (Hsp70) member 8)
- IARS2 (isoleucyl-tRNA synthetase 2, mitochondrial)
- PDIA4 (protein disulfide isomerase family A member 4)
- POSTN (periostin)
- MTDH (metadherin)
- SLC2A10 (solute carrier family 2 member 10)
- SPARC (secreted protein acidic and cysteine rich)
- EIF1AY (eukaryotic translation initiation factor 1A Y-linked)
- BCHE (butyrylcholinesterase)
- SCARB2 (scavenger receptor class B member 2)
- TGFBR2 (transforming growth factor beta receptor 2)
- RPS21 (ribosomal protein S21)
- FKBP14 (FKBP prolyl isomerase 14)
- TALDO1 (transaldolase 1)
- TNNI2 (troponin I2, fast skeletal type)
- SELENOP (selenoprotein P)
- P4HA2 (prolyl 4-hydroxylase subunit alpha 2)
- STS (steroid sulfatase)
- TMED9 (transmembrane p24 trafficking protein 9)
- HS3ST1 (heparan sulfate-glucosamine 3-sulfotransferase 1)
- GDI2 (GDP dissociation inhibitor 2)
- NAP1L1 (nucleosome assembly protein 1 like 1)
- CALU (calumenin)
- BLCAP (BLCAP apoptosis inducing factor)
- VKORC1 (vitamin K epoxide reductase complex subunit 1)
- RPS4Y1 (ribosomal protein S4 Y-linked 1)
- GINS1 (GINS complex subunit 1)
- RABAC1 (Rab acceptor 1)

Set: BRD-A26002865_V4877_SKB_24.0_h_10.0_um
